BRD-K83963101_MLN-8054_MCF7_24_h_1.11_um
Homo sapiens, Harmonizome dataset LINCS L1000 CMAP Signatures of Differentially Expressed Genes for Small Molecules

Set type: small molecule perturbation
Association: gene-small molecule associations by differential expression of gene following small molecule perturbation
Measurement: gene expression by L1000 assay

Increased expression (76):
- 1060P11.3
- ABAT (4-aminobutyrate aminotransferase)
- ADORA2B (adenosine A2b receptor)
- AIM2 (absent in melanoma 2)
- AKR1C3 (aldo-keto reductase family 1 member C3)
- ALDH1A3 (aldehyde dehydrogenase 1 family member A3)
- ALDH3A2 (aldehyde dehydrogenase 3 family member A2)
- AMIGO2 (adhesion molecule with Ig like domain 2)
- ANXA5 (annexin A5)
- APOD (apolipoprotein D)
- BASP1 (brain abundant membrane attached signal protein 1)
- BEX1 (brain expressed X-linked 1)
- CD24 (CD24 molecule)
- CD55 (CD55 molecule (Cromer blood group))
- CDKN1A (cyclin dependent kinase inhibitor 1A)
- CHGB (chromogranin B)
- CHST15 (carbohydrate sulfotransferase 15)
- CRYBG1 (crystallin beta-gamma domain containing 1)
- CX3CR1 (C-X3-C motif chemokine receptor 1)
- CYBB (cytochrome b-245 beta chain)
- DACH1 (dachshund family transcription factor 1)
- DDIT4 (DNA damage inducible transcript 4)
- DKK1 (dickkopf Wnt signaling pathway inhibitor 1)
- DSC2 (desmocollin 2)
- EIF1AY (eukaryotic translation initiation factor 1A Y-linked)
- ELANE (elastase, neutrophil expressed)
- F13A1 (coagulation factor XIII A chain)
- FDXR (ferredoxin reductase)
- FGF13 (fibroblast growth factor 13)
- FOSL1 (FOS like 1, AP-1 transcription factor subunit)
- GATA6 (GATA binding protein 6)
- H2BC21 (H2B clustered histone 21)
- HLA-DQA1 (major histocompatibility complex, class II, DQ alpha 1)
- HSPB8 (heat shock protein family B (small) member 8)
- IGHM (immunoglobulin heavy constant mu)
- IRS1 (insulin receptor substrate 1)
- KDM4B (lysine demethylase 4B)
- KRT17 (keratin 17)
- KRT23 (keratin 23)
- KYNU (kynureninase)
- MARCHF8 (membrane associated ring-CH-type finger 8)
- MEF2C (myocyte enhancer factor 2C)
- MIR22HG (MIR22 host gene)
- MNDA (myeloid cell nuclear differentiation antigen)
- MS4A1 (membrane spanning 4-domains A1)
- MTSS1 (MTSS I-BAR domain containing 1)
- NPY1R (neuropeptide Y receptor Y1)
- OLFM4 (olfactomedin 4)
- PLSCR3 (phospholipid scramblase 3)
- PMEPA1 (prostate transmembrane protein, androgen induced 1)
- PRKCZ (protein kinase C zeta)
- PRR7 (proline rich 7, synaptic)
- RARRES1 (retinoic acid receptor responder 1)
- RND3 (Rho family GTPase 3)
- RRAS2 (RAS related 2)
- S100A2 (S100 calcium binding protein A2)
- S100A9 (S100 calcium binding protein A9)
- SELL (selectin L)
- SEMA3C (semaphorin 3C)
- SERPINB5 (serpin family B member 5)
- SERPINE2 (serpin family E member 2)
- SFN (stratifin)
- SLC16A7 (solute carrier family 16 member 7)
- SNAI2 (snail family transcriptional repressor 2)
- SPRR1A (small proline rich protein 1A)
- SUSD4 (sushi domain containing 4)
- SVIL (supervillin)
- SYNE3 (spectrin repeat containing nuclear envelope family member 3)
- TBC1D9 (TBC1 domain family member 9)
- TBX3 (T-box transcription factor 3)
- TPM1 (tropomyosin 1)
- TRIM16 (tripartite motif containing 16)
- TRIM22 (tripartite motif containing 22)
- VDAC1 (voltage dependent anion channel 1)
- YBX1 (Y-box binding protein 1)
- ZMYND8 (zinc finger MYND-type containing 8)

Decreased expression (45):
TAGLN2 NIBAN1 GREM1 NREP SKP1 CTNND1 AQP3 MELK FGFR3 HELLS CPD FGFR2 ZWINT IGKV4-1 SUZ12 FBXL12 TEX30 H2AZ2 TOP2A TSPAN6 CDK1 RGCC FABP7 VGLL4 AQP1
SORL1 LDHB CDKN1B GUSBP11 MBP FGG IFIT1 DDX17 FOLR1 IGLL1 PDLIM1 POLE2 CXCL14 EIF1AX CCNF RAD51AP1 IGLL3P SIVA1 COPS7A MGLL
